Organism: Homo sapiens
Source: Enrichr library Gene Perturbations from GEO
Set type: genes differentially expressed after knockdown, knockout, mutation or overexpression of the named gene
Resource: http://www.ncbi.nlm.nih.gov/geo/

Up-regulated or higher (366):
ABCF1, ABR, ACO1, ACSL3, ACTN1, ACTR3, ADAR, ADM, AGRN, AKR1B1, ALCAM, ANKRD27, AP2S1, APEX2, APH1A, APOL3, ARF1, ARF3, ARHGAP29, ARHGDIA, ARHGEF2, ARPC2, ARPC5L, ASAP1, ATF4,
ATP13A3, ATP1B3, ATP2B1, BAMBI, BASP1, BHLHE40, BID, BIRC2, BIRC3, BZW1, C11orf68, C3, CALR, CAP1, CAPN2, CASP7, CAV1, CCL2, CCL20, CCT4, CD44, CD47, CD59, CD63, CD70,
CD81, CD9, CDC37, CDCA4, CDV3, CFL1, CFLAR, CHST15, CKAP4, CLDN1, CLIC1, CLIC4, COL4A1, COL4A2, CORO1C, COTL1, COX6C, CREB3, CSNK2B, CSRP1, CST3, CTBP2, CTNNB1, CTSC, CXCL1,
CXCL2, CXCL5, CXCL8, CYC1, DBI, DCTPP1, DDX21, DENND5A, DKC1, DNAJA1, DPYSL2, DRAM1, DRAP1, DUSP6, DYNLT1, EDN1, EFHD2, EFNA1, EHD1, EHD4, EIF5A, EIF6, EPHA2, F2RL1, FADS3,
FBL, FJX1, FNDC3B, FOSL1, FST, FTH1, FTH1P5, GADD45A, GATA6, GBP1, GCH1, GFPT2, GJA1, GNAI2, GPRC5A, GPRC5B, GRB10, GREM1, GRINA, GSTO1, HBEGF, HDGF, HERPUD1, HGS, HIF1A,
HLA-A, HLA-B, HLA-C, HLA-G, HMGA1, HMGA2, HNRNPAB, HSP90AB1, ICAM1, IER2, IER3, IFI35, IFIT1, IFIT3, IFITM1, IFNGR1, IFNGR2, IFRD2, IL1B, IL32, IL4R, IL7R, IRF1, IRF2, IRF9,
ISG15, ISG20, ITGA5, ITGAV, JAG1, JAK1, JPT2, JUNB, KLF10, KLF6, LAMC1, LAP3, LDHA, LHFPL6, LIF, LIMA1, LIPG, LITAF, LOC100505584, LOX, LOXL1, LOXL2, LRIG1, MAFF, MAP2K3,
MAP7D1, MAPK6, MARCHF3, MARCKS, MGLL, MICAL2, MSN, MT1E, MT1F, MT1G, MT1H, MT1HL1, MT1X, MT2A, MX1, MYD88, MYH9, MYL12B, MYO10, NBPF10, NCOA4, NDUFB1, NECAP2, NEDD4L, NEDD9,
NFKB1, NFKB2, NFKBIA, NFKBIE, NINJ1, NME1, NMI, NNMT, NOP10, NOTCH2, NUAK2, NUCLEOLIN, NUP62, OAS3, ODC1, OPTN, OTUD4, P3H2, P4HA2, P4HB, PALM2AKAP2, PANK2, PANX1, PARP12, PDCD10,
PDIA3, PDLIM1, PDLIM4, PDPN, PEA15, PEF1, PFKFB3, PFKP, PHC2, PHLDA1, PHLDA2, PIEZO1, PIK3CD, PITPNB, PKIG, PKM, PLAT, PLAU, PLAUR, PLK2, PLOD2, PLOD3, PLSCR1, PLSCR4, PMP22,
PNP, PNRC2, PODXL, POMP, PPA1, PPIF, PRDX4, PRMT1, PRSS23, PSEN1, PSMA6, PSMB9, PSME2, PTPRE, PTPRK, PTX3, PXDN, QSOX1, RAB13, RAB32, RAC1, RAI14, RAP1B, RBMS1, RELA,
RELB, RFTN1, RGS4, RHOB, RHOC, RHOG, RIC8A, RIGI, RIPK2, RIPOR1, RND3, RNF19B, RPL11, RPL21, RPL34, RPS21, S100A11, S100A6, SAT1, SDC4, SDCBP, SERPINB2, SERPINB8, SERPINE1, SERPINE2,
SGK1, SH2B3, SH3BGRL3, SHB, SLC12A7, SLC2A6, SLC39A14, SLC7A5, SMAD3, SMTN, SMURF2, SOD2, SPHK1, SQOR, SRGN, STC2, SUMO4, SUSD6, SYNGR2, SYNGR3, TAGLN2, TAP1, TAPBP, TGFBI, TGFBR2,
TIMP1, TJP2, TM4SF1, TMEM158, TNC, TNFAIP1, TNFAIP2, TNFAIP3, TNFAIP8, TNFRSF10B, TNIP1, TNIP2, TNS3, TPD52L2, TRAF1, TRIB1, TRIM16, TRIP12, TSPO, TUBB4B, TUBB6, UAP1, UBA1, UBD, UBE2E1,
UBE2L6, UBE2Z, UGCG, UGDH, UGP2, UPP1, UXS1, VAPA, VCAM1, VDAC2, VEGFC, WARS1, WTAP, XPO6, YPEL5, ZYX

Down-regulated or lower (234):
AASDHPPT, ABCD3, ACAT2, ACTB, ACTG1, ADD3, ANXA1, ANXA2, ARID5B, ARL6IP1, ARPC1A, ASPM, ATP5F1A, ATP5F1B, ATP5F1E, ATP5MC2, ATP6V1B2, BCAS2, BMP4, BTBD3, BUB1B, C2CD5, CCN2, CCNA2, CCNB1,
CCNB2, CCNG1, CDK1, CDKN1B, CDKN2C, CEBPD, CENPU, CFAP20, CITED2, CKAP2, CKS2, COPS4, COX6A1, COXFA4, CRISPLD2, CXCL12, DAB2, DAG1, DDX47, DEK, DEPDC1, DLGAP5, DNAJB4, DYNLL1, EEF1A1,
EEF1A1P9, EFEMP1, EIF4A3, EPS8, ERH, EXOSC9, FAU, FDFT1, FHL2, GAPDH, GMNN, GNAS, GTF2IP1, H1-0, H3P6, H4C3, HAX1, HEG1, HLTF, HMGB1, HMGB2, HMGN1, HMGN2, HMMR, HNRNPA1P10,
HNRNPA2B1, HSPA8, ID1, IDI1, IGFBP3, IGFBP4, IMPDH2, IRS1, ISCU, KCTD12, KIF11, KIF20A, KIF4A, KLF2, KRT18, LDHB, LIPA, LMNB1, LOC728825, LYPD1, MAD2L1, MAGED1, MAT2B, MCM2, MCM3,
MEST, MLH1, MMADHC, MMP2, MORF4, MORF4L1, MRPL33, MRPL42, MXRA7, NDUFB5, NDUFC1, NDUFS6, NEK7, NETO2, NOP53, NPTN, NR2F2, NSF, NUSAP1, OSBPL9, PABPC3, PBK, PCLAF, PDHB, PFN2,
PGRMC2, PKD2, PNMA1, POLR2B, POLR2G, POP5, PPIA, PPM1D, PPP1CC, PRC1, PRR13, PSIP1, PSMB5, PSMD10, PTMA, PTMAP5, RACK1, RAD51AP1, RFC3, RPA1, RPL10, RPL10A, RPL12, RPL13, RPL13A,
RPL13AP6, RPL15, RPL18AP3, RPL19, RPL23A, RPL26, RPL27, RPL28, RPL36A, RPL36AL, RPL37, RPL39, RPL4, RPL41, RPL5, RPL6, RPL7A, RPL9, RPLP0, RPS11, RPS13, RPS15, RPS15A, RPS18, RPS19,
RPS2, RPS23, RPS24, RPS27, RPS27A, RPS27L, RPS29, RPS3, RPS3A, RPS4X, RPS6, RPS8, RPSA, RRM1, SARAF, SCAF11, SDC2, SEC31B, SELENOF, SEPTIN2, SLC25A3, SLC38A2, SMC4, SNRPD2, SPARC,
SPDL1, SRP14, SRP9, SSR1, ST13, STRAP, SUMO2, TAX1BP3, TCEA1, TCEAL9, TMA7, TMEM14A, TMSB4X, TNFRSF12A, TOP2A, TPT1, TRAM1, TRMT112, TRMT5, TSPAN3, TSPYL1, TSPYL4, TUBA1A, TUBA1B, TUFT1,
UBB, UBC, UQCR10, UQCRQ, VOPP1, XPO1, XRCC5, ZBTB18, ZWINT

Gene list: TNF Stimulation of gene product human GSE2638 sample 3111
Study: GSE2638
